Gene list: Ctcf-Dependent Suz12 Prc2 Recruitment GSE138117 1
Species: Mus musculus
Database: Enrichr library RNAseq Automatic GEO Signatures Mouse
Study: GSE138117
Set type: genes differentially expressed between conditions of a GEO RNA-seq study

Up-regulated or higher (250):
Bst2 Timp3 Hdac2 Usp1 Mad2l1 Ccnd3 Iqgap3 Ect2 Gtf2h1 Fhdc1 Ctps1 Cdk5rap2 Rpl35 Nmnat2 Psph Sema6b Gdpd1 Knstrn Slc4a8 Cdk6 Atg3 Anp32e Sema3f Shank1 Col9a2
Pou3f2 Tmc7 Psrc1 Ahi1 Xylt1 Pbk Basp1 Sox2 Rab31 Fnip2 Ptpn3 Rbp1 Atf5 Garnl3 Fat4 Ptprk Mis18bp1 Jph4 Megf6 Lurap1l Id4 Hmcn1 Grik1 Ccng1 Slc35g1
F2r Tars1 Kif15 Hook1 Nek9 Apoe Sox6 Ncaph Nucleolin Tnfrsf12a Klhl29 Bin3 Rplp1 Macrod2 Mki67 Ermp1 Cd44 Hmgcs2 Spc25 Zfp365 Racgap1 Arhgap11a Gria3 Rps28 Tcf19
Pdlim4 Kcnip3 Pros1 Arhgef16 Nusap1 Itpripl1 Kif2c Serpinb8 Prrt1 Kcnc3 Tcf7 Higd1a Cfap20 Hipk3 Ptprz1 Rims3 Arap3 Camkk2 Cacna1h Mtss2 Mapt Rnpep Matn4 Aen Tpcn2
Mthfd1l Lrrfip1 Klf9 Tnfaip8 Top2a Hacl1 Zswim6 Scn8a 4930579G24Rik Arap2 Thtpa Adgrb3 Rcbtb1 Kifc1 Chl1 Vdac1 Sorcs2 Ipo5 Rps19 Stag1 Fibin Fxyd1 Asns Mlkl Afap1l1
2810025M15Rik Fbxo9 Prcp Klhl5 Fxyd5 Slain1 Tap1 Txn1 Dnajc12 Rnd3 Dhfr Hmgn2 Fam174b Serpine2 Ccnb1 Wdr90 Epb41l4b Nptxr Melk Cdc7 Lhpp Nr4a1 Tmem123 Nus1 Mindy3
Rps26 Rasa4 Zfhx2 Tcfl5 Fam20a Kcnh8 Fah Sp8 Fhl3 Lgalsl Dtwd2 Ezr Ecrg4 Asic1 Ckap2 Ccdc34 Tbkbp1 Sfrp4 Pitrm1 Tspan7 Atg101 Mtrnr2l7 Tmx1 Pdgfa Sdc4
Ap1g2 Pde3b Rnaseh2b Shpk Specc1 Zcchc18 P2rx4 Ercc5 Bax Gdf11 Tk1 1500009L16Rik Ppp1r14c Oat Rnf130 Stard13 Ralgps2 Rab38 Dnah2 Gmpr Myrf Rfc3 Etfdh Kcnq4 Hmgb2
Nkain4 Trp53i11 Mcm6 Mdga2 Sox4 Notch1 Gm2a Elob Kif11 Etv5 Dhrs2 Fbln5 Tarbp1 Faxc Cdh10 Gpnmb Tedc1 Ctxnd1 Cadm1 Mnd1 Zdbf2 Dnai2 Cyria Rtcb Galnt6
Ccnd1 L1cam Rpe Efnb3 Mcm7 Slc38a1 Bche Usp2 Ncam1 Scn1b P4ha2 Igfbp7 Rpl30 Cdk1 Tagln2 Col9a3 Lgr5 Tnfaip6 Nrm Dbf4 Syt7 Prc1 mt-Nd2 Tpx2 Shisa2

Down-regulated or lower (250):
A730049H05Rik, Aacs, Abca2, AC109138.1, Acsl3, Acss2, Adam10, Adcy1, Aif1l, Ank, Ankrd46, Arhgap19, Arxes2, Atp8a1, Atxn1, B3galt2, Bcas1, Bhlhe22, Bmp7, Cadm3, Capn2, Carns1, Ccser2, Cd82, Cd9,
Cdc42ep1, Cdc42ep3, Cdh1, Cdkn1b, Cfap100, Chn2, Chp2, Chst2, Cldn19, Col23a1, Col28a1, Cpeb2, Cpne5, Cttnbp2, Cyp51, Cyp7b1, D430019H16Rik, D430041D05Rik, Dclk3, Ddn, Dhcr24, Dhcr7, Disp1, Dnajb2, Drp2,
Dusp15, Dysf, Ecscr, Efcc1, Efhd1, Elmo1, Elmod2, Elovl6, Elovl7, Erbb4, Etnk1, Fa2h, Fam107a, Fam178b, Fdft1, Fdps, Fgf1, Fgf7, Fmn2, Fnbp1, Fntb, Frmd3, Fut8, Fxyd6, Galnt16,
Gfra1, Gjb1, Gldn, Glod4, Gm28437, Gpr155, Gpr37l1, Gprc5b, Gypc, H2-DMa, H2-DMb1, Hectd4, Hecw2, Hepacam, Hid1, Hmgcr, Hmgcs1, Hsd17b7, Idh1, Idi1, Il16, Insig1, Iqsec1, Itgb5, Itgb8,
Itgbl1, Itpkb, Itprid2, Kazn, Kcna2, Kcnk1, Kif13b, Kras, Ldlr, Limch1, Lox, Lss, Lurap1, Maf, Magi2, Mal, Mapk8ip1, Mboat1, Mfap3l, Mfsd2a, Mgat3, Mical3, Mme, Mob3b, Mprip,
Mpz, Mras, Mrps2, Msmo1, Mvd, Mvk, Myo1d, Nab1, Nacc2, Napepld, Nav1, Ncf2, Ncmap, Ndrg1, Nek1, Nfasc, Nr4a2, Nrcam, Nsdhl, Ogn, Pacs2, Pals2, Pank3, Paqr7, Pcyt1b,
Pcyt2, Pea15a, Peds1, Pik3ip1, Pink1, Pip4k2a, Plaat3, Plcb1, Plcd1, Plekha7, Plekhb1, Plekhg3, Pllp, Ccn3, Plxnb1, Pmp2, Pmvk, Ppa2, Ppm1f, Ppm1l, Ppp1r16b, Ppp1r9a, Mbp, Prickle2, Prkca,
Prrg3, Prx, Psmf1, Ptpdc1, Ptpre, Ptprt, Pmp22, Rabggta, Rap1gds1, Rasal2, Rhobtb3, Rnf122, Rnf128, Rnf213, Rufy2, S100a6, S100b, Sc5d, Scap, Sccpdh, Scd1, Scd2, Scn3b, Scn7a, Scube1,
Sec14l5, Secisbp2l, Selenoi, Sema3b, Sema4g, Sema5a, Sema6c, Sema6d, Septin3, Serhl, Sft2d2, Sh3bp5, Shc4, Shroom2, Slc20a2, Slc25a1, Slc36a2, Slc48a1, Slc6a15, Slc7a2, Slc9a3, Slc9a6, Smco3, Sncg, Snrpn,
Acat2, Spag9, Spire2, Spon2, Sptb, Sptlc2, Sqle, St6gal1, Stard4, Stxbp6, Swap70, Syngr1, Me1, Tex261, Thap12, Tiparp, Tjp2, Tll1, Tm7sf2, Tmem245, Tspan17, Ugt8a, Vat1l, Ypel2, Zfyve19
